Gene list: BRD-K11927976_-666_HEPG2_6.0_h_10.0_um
Species: Homo sapiens
Database: Harmonizome dataset LINCS L1000 CMAP Signatures of Differentially Expressed Genes for Small Molecules
Set type: small molecule perturbation
Association: gene-small molecule associations by differential expression of gene following small molecule perturbation
Measurement: gene expression by L1000 assay

Increased expression (84):
- CD9 (CD9 molecule)
- KCNK3 (potassium two pore domain channel subfamily K member 3)
- LDOC1 (LDOC1 regulator of NFKB signaling)
- TMEM158 (transmembrane protein 158)
- INHBA (inhibin subunit beta A)
- CD74 (CD74 molecule)
- VIM (vimentin)
- COMP (cartilage oligomeric matrix protein)
- PFKM (phosphofructokinase, muscle)
- CAV1 (caveolin 1)
- IGFBP5 (insulin like growth factor binding protein 5)
- CEP15 (centrosomal protein 15)
- DSP (desmoplakin)
- ACP3 (acid phosphatase 3)
- LIN28A (lin-28 RNA binding posttranscriptional regulator A)
- CTSV (cathepsin V)
- PTGES (prostaglandin E synthase)
- TCF4 (transcription factor 4)
- CDH11 (cadherin 11)
- TRD (T cell receptor delta locus)
- NPR3 (natriuretic peptide receptor 3)
- PAPSS1 (3'-phosphoadenosine 5'-phosphosulfate synthase 1)
- ANXA1 (annexin A1)
- SERPINE2 (serpin family E member 2)
- COL5A2 (collagen type V alpha 2 chain)
- GPNMB (glycoprotein nmb)
- MXRA5 (matrix remodeling associated 5)
- CCND2 (cyclin D2)
- GSTP1 (glutathione S-transferase pi 1)
- IL7R (interleukin 7 receptor)
- SLIT2 (slit guidance ligand 2)
- PRKCB (protein kinase C beta)
- TMEM35A (transmembrane protein 35A)
- RGS1 (regulator of G protein signaling 1)
- THY1 (Thy-1 cell surface antigen)
- LRRC17 (leucine rich repeat containing 17)
- CKB (creatine kinase B)
- SORD (sorbitol dehydrogenase)
- ACKR3 (atypical chemokine receptor 3)
- DKK3 (dickkopf Wnt signaling pathway inhibitor 3)
- MN1 (MN1 proto-oncogene, transcriptional regulator)
- FHL1 (four and a half LIM domains 1)
- SH3BGRL (SH3 domain binding glutamate rich protein like)
- ADD3 (adducin 3)
- EID1 (EP300 interacting inhibitor of differentiation 1)
- ITM2A (integral membrane protein 2A)
- FOXF1 (forkhead box F1)
- C2CD2 (C2 calcium dependent domain containing 2)
- NEBL (nebulette)
- MEIS2 (Meis homeobox 2)
- NTS (neurotensin)
- MSN (moesin)
- SULF1 (sulfatase 1)
- CHST1 (carbohydrate sulfotransferase 1)
- PLCB4 (phospholipase C beta 4)
- MFAP5 (microfibril associated protein 5)
- UGP2 (UDP-glucose pyrophosphorylase 2)
- STC1 (stanniocalcin 1)
- CHMP4A (charged multivesicular body protein 4A)
- TUSC3 (tumor suppressor candidate 3)
- TSPAN7 (tetraspanin 7)
- TRDV3 (T cell receptor delta variable 3)
- 1060P11.3
- GALNT7 (polypeptide N-acetylgalactosaminyltransferase 7)
- SLC14A1 (solute carrier family 14 member 1 (Kidd blood group))
- PERP (p53 apoptosis effector related to PMP22)
- GPM6A (glycoprotein M6A)
- FHOD3 (formin homology 2 domain containing 3)
- HTRA1 (HtrA serine peptidase 1)
- NLRP2 (NLR family pyrin domain containing 2)
- HLA-DQA1 (major histocompatibility complex, class II, DQ alpha 1)
- COL8A2 (collagen type VIII alpha 2 chain)
- FRY (FRY microtubule binding protein)
- IDO1 (indoleamine 2,3-dioxygenase 1)
- DPYSL3 (dihydropyrimidinase like 3)
- CADM1 (cell adhesion molecule 1)
- CEP70 (centrosomal protein 70)
- CDH1 (cadherin 1)
- KRT4 (keratin 4)
- ERLIN2 (ER lipid raft associated 2)
- ARL4C (ARF like GTPase 4C)
- GATA3 (GATA binding protein 3)
- DEPTOR (DEP domain containing MTOR interacting protein)
- PRKCH (protein kinase C eta)

Decreased expression (127):
ABL1, AKAP12, AKR1B10, ALDH1A1, AMD1, ARF6, ARPP19, ATXN7, AURKA, BCL6, BTG1, CCNA2, CDC25A, CDC25B, CDCA4, CDK12, CDK7, CDKN1A, CDKN3, CEBPA, CEBPB, CHORDC1, CKS2, COA1, COL9A3,
CRK, CTSH, CXCL8, DHRS2, DKK1, DNAJA1, DNAJB1, DUSP6, EIF5, ELOVL2, F5, FABP5, FADS1, FAM53C, FASTKD5, FEM1B, FHL2, FOSL1, FOXJ3, GABPB1, GCNT3, GNAS, HERPUD1, HSPA1A, HSPA6,
HSPA8, HSPH1, IER3, IGFBP4, IGHD, IGHM, IGKC, IGKV1-5, IGKV3-20, IGKV4-1, IGL, IGLJ3, IGLV2-23, IGLV3-19, JMJD6, KIF2A, KIF2C, KRT10, LAPTM4B, MAPK6, MARCKS, MBNL2, MCL1, MED1, MSH6,
MSX1, MTCL1, MTUS1, MYC, NAA38, NEDD9, NET1, NFIL3, NFKBIA, NRIP1, NUP62, NUP98, PLK2, POU2AF1, PTX3, PUF60, REV3L, RHOB, RLF, RNMT, RRAS2, S100P, SCAF8, SERPINB5, SETD5,
SLC6A14, SOD2, SOX4, SPINK1, STOM, SUCO, SUV39H1, TBP, TCN1, TESC, TGFBR2, TIMM9, TLE1, TM4SF1, TSC22D2, TSKU, TXLNA, UGCG, USP1, USP3, USP7, VCPKMT, WEE1, WIPF2, WWP1,
XBP1, ZDHHC7
